# Monocyte Macrophage Responses Zika GSE118305 6

Organism: Homo sapiens
Source: Enrichr library RNAseq Automatic GEO Signatures Human
Set type: genes differentially expressed between conditions of a GEO RNA-seq study

Up-regulated or higher (250):
ABTB2 AC067945.3 AC097711.1 ADAR AIM2 AKT1S1 AMOTL2 ANKFY1 ANO7L1 APOBEC3F APOBEC3G APOL1 APOL3 APOL6 ARHGEF19 ATP10A ATP13A1 ATXN7L1 AXL BATF2 BAZ1A BLVRA BLZF1 BRCA2 BRIP1
BST2 BTN3A3 C3orf38 CALHM6 CARINH CBR1 CCDC200 CCL5 CCL8 CCR7 CD80 CENPN CFB CGAS CH17-431G21.1 CMPK2 CMTR1 CNP CSF2RB CSRNP1 CXCL10 CXCL11 DDX60 DDX60L DHX58
DROSHA DSP DTX3L DUSP5 DYNLT1 EHBP1 EIF2AK2 ENDOD1 ENTPD5 EPSTI1 ETV7 EXOSC9 FBXO6 FDPSP3 FFAR2 FGD2 FRMD3 FUT4 GBP1 GBP1P1 GBP2 GBP4 GBP7 GCH1 GCNT4
GMPR GRIN3A GTPBP1 HELZ2 HERC5 HERC6 HESX1 HEXD HSH2D IDO1 IDO2 IFI27 IFI35 IFI44 IFI44L IFI6 IFIH1 IFIT1 IFIT2 IFIT3 IFITM1 IFITM3 IGF2BP3 IGFBP4 IKBKE
IL15RA IL27 IL4I1 IL6 IL7 IRF7 IRF9 ISG15 ISG20 JAK2 KAT2B KIAA1958 KIR2DL4 LAG3 LAP3 LGALS3BP LY6E MAP2K6 MASTL MN1 MOV10 MTCO1P11 MTND1P11 MTND4P14 MTND5P14
MVB12B MX1 MX2 NCF1 NCF1B NCOA7 NDUFA9 NECTIN2 NEURL3 NEXN NFIX NLRC5 NMI NT5C3A NUB1 NUDCD1 NUP160 NUP205 OAS1 OAS2 OAS3 OASL OTOF PARP10 PARP11
PARP14 PARP9 PAX5 PDGFRL PHACTR4 PHF11 PLAGL1 PLEKHA4 PLEKHG3 PML PNPT1 POGLUT3 POLA2 PPM1K PPP1R16B PPP2R2A PRDX3P1 PRICKLE1 PRRT2 PSMA2 PSMA4 PSMB9 PSME2 PTCHD4 RABGAP1L
RAD9A RAPGEF2 RBCK1 RBM43 RELA RIGI RNF114 RNF19B RNF213 RNF31 RP11-1094M14.8 RP11-477J21.2 RSAD2 RTCB RTP4 RUBCN SAMD9 SAMD9L SEMA4D SEPTIN4 SFI1 SHFL SIDT2 SIGLEC1 SLC25A28
SLC38A5 SMCHD1 SMTNL1 SP110 SP140 SP140L SPATS2L SRGAP2 SSB ST3GAL5 STAC3 STAT1 STAT2 STIMATE TAP1 TAP2 TASL TBC1D17 TDRD7 TENT4A TENT5A TMEM171 TMEM229B TMEM268 TNF
TNFAIP6 TNFSF10 TNK2 TOMM20P2 TOR1B TRADD TRAFD1 TRANK1 TREX1 TRIM26 TRIM34 TRIM5 UBA7 UBE2L6 UBE2S USP18 VAMP5 WARS1 XAF1 XRN1 XXBAC-BPG246D15.9 ZBP1 ZC3H12A ZDHHC4P1 ZNFX1

Down-regulated or lower (250):
ABCA3 ABHD2 ABHD6 AC013461.1 AC084219.2 ACVR2B AGO1 AGTPBP1 AKAP1 ALDH3A2 ALOX5 AMFR ANKRD50 ANO10 ANP32A APBA1 APH1B ARL5A ASB1 ASB13 ATP1B3 ATP2A3 BIVM-ERCC5 BMF BNIP3L
BRI3BP CALU CAMK1D CCDC112 CCNG2 CCNY CD9 CDA CELF2 CEP85L CERK CERS4 CLIP2 CLMN CNIH1 COMMD6 COTL1 CPPED1 CSNK1E CSRP1 CXCR4 CYBRD1 DBI DDX46 DEF8
DEGS1 DOCK2 EEPD1 EIF2S3 EIF3L EIF4B EMB ENOPH1 ENOSF1 ERGIC1 FADS1 FAM107B FAM168B FAM220A FBXL20 FOXO1 GABPA GAN GGA2 GLCE GLIPR1 GLO1 GLTP GNAQ GRK6
H2AZ1 H2AZ2 H4C5 HACD2 HGSNAT HOOK3 HS2ST1 HSD17B4 IFNGR1 IFT172 IGF1R IGIP IL1R1 IMPDH2 INSR IRAG2 IRAK3 IRS2 JAML KATNAL1 KCTD20 KIAA1143 KIF21B KLHL24 KLHL36
LGR4 LNPK LRRC58 LTA4H M1AP MAP3K1 MAP3K3 MARCHF2 MARCHF8 MBNL2 MERTK MIDEAS MINDY2 MMD MOSPD1 MPC2 MTDH MTMR12 MYADM MYO1F NARS1 NCR3LG1 NDUFB9 NIN NINJ2
NOXA1 NPM1 PANK3 PCMTD2 PCYOX1 PDGFC PEA15 PELI3 PFKFB2 PINK1 PLA2G15 PLAU PLCB2 PLXDC2 PMP22 PPIP5K1 PPM1A PPM1H PPP1CC PPP3CA PRKACB PRKAR2A PRXL2A PTGFRN PTPN13
PTPN4 PXK PYGL RAB11FIP1 RAB22A RAB32 RAB3D RAB4A RALA RALBP1 RALGDS RAP2B RASSF2 RB1CC1 RBL2 RCOR1 RDH10 RELL1 RNF187 RNMT RP11-382A20.3 RPL5 RPL7 RRAGD RTN3
RXRA SAC3D1 SACS SCARB1 SEC62 SERAC1 SERINC5 SGMS2 SH3TC1 SKAP2 SLC11A1 SLC12A6 SLC16A6 SLC25A29 SLC26A2 SLC46A3 SLC4A7 SLC9D1 SNCA SNX29 SORD2P SPATA12 SPIRE1 SRPK2 SSBP3
SSH2 ST13 ST6GALNAC6 STARD13 STAU2 STK32C STK39 STMN1 STXBP1 STXBP5 SUGT1 SWAP70 SYK SYNJ2BP TANC2 TBL1XR1 TBXAS1 TCEAL4 TCEAL9 TGFBR1 TLE3 TLR5 TM6SF1 TMC8 TMEM184B
TMEM273 TMEM86A TMOD2 TOP2B TRAPPC2L TSC1 TTC3 UBE2H UBE4B UBXN7 UROD VPS26B VPS35 VTI1B ZBTB4 ZFHX3 ZHX3 ZMYND11 ZNF280B ZNF589 ZNF609 ZNF652 ZNF664 ZNF709 ZYG11B

Study: GSE118305
